# SEMA3A

Organism: Homo sapiens
Source: Harmonizome dataset LINCS L1000 CMAP CRISPR Knockout Consensus Signatures
Set type: gene perturbation
Association: gene-gene associations by differential expression of gene A following perturbation of gene B
Measurement: gene expression by L1000 assay

sema domain, immunoglobulin domain (Ig), short basic domain, secreted, (semaphorin) 3A. This gene is a member of the semaphorin family and encodes a protein with an Ig-like C2-type (immunoglobulin-like) domain, a PSI domain and a Sema domain. This secreted protein can function as either a chemorepulsive agent, inhibiting axonal outgrowth, or as a chemoattractive agent, stimulating the growth of apical dendrites. In both cases, the protein is vital for normal neuronal pattern development. Increased expression of this protein is associated with schizophrenia and is seen in a variety of human tumor cell lines. Also, aberrant release of this protein is associated with the progression of Alzheimer's disease. [provided by RefSeq, Jul 2008] (NCBI Entrez Gene Database, 10371)

Increased expression (249):
SYNGR3, CD40, SLC6A8, PDGFC, IDO1, JCHAIN, CXCL9, AKR7A2, FBLN1, PBX1, FGFR3, NEFH, AGR2, DNAJA3, CPE, BST2, ID1, PRDX2, GBP1, CXCL11, SNX10, CHKB, NELL2, PDZD2, PCP4,
LYZ, SIDT2, RARRES2, ASNS, GCH1, CADM1, PLBD1, REG3A, CPB1, RHOB, RRM2, INSIG1, NBL1, TMEM106C, XK, SUB1, KANK2, NXN, EPHB2, TMEM106B, TSPAN13, PACSIN2, AKR7A3, EEF1A2, FZD5,
FASN, ENO2, LAMA5, NID1, DPYD, FGL2, REG1A, PRUNE1, PER3, MEIS2, MCOLN1, LTBP1, KLHL23, PIP5K1B, FOXF1, KCNK3, ADCY3, SST, SEC23A, BCAT2, CLGN, UGT2B17, GNG10, TPSAB1, CRISPLD2,
NMU, RERE, RAD23B, CST3, PCMTD2, PLD3, G3BP2, AURKB, SAMSN1, CCNB2, LMO3, COL4A5, FRZB, DDHD2, IARS2, KLF11, PRSS1, ARHGEF12, MYH10, DHRS11, EXOSC4, CXCL10, CHN2, SERPINI1, ENTPD1,
ARNT2, CHAC1, CD46, MMP2, RNF144A, CDC20, SLC37A4, ZEB1, SSBP2, ATP1A1, NACC2, SLC7A8, EPAS1, AURKA, ELOVL6, TENT4A, KYAT3, PAFAH1B1, IGF2BP3, GLOD4, OS9, ERLIN2, TNFSF13B, DLGAP5, LAMC1,
ACOT7, CFB, NPY, OLFM1, BSG, LAMA4, CPVL, RCAN2, VPS72, SELENBP1, PPP3CB, IL13RA2, CAD, TBC1D9, HGSNAT, MFAP4, SMTN, SETDB1, GZMA, PTGIS, GANAB, LEF1, MYO1D, CPA1, GPC3,
BCAS3, PRDX4, KIF18B, CLC, GUCY1B1, SUCO, AKAP8L, SORT1, ELP1, PLN, PRC1, PHACTR2, LBR, COLEC12, RBM38, TAL1, FOXN3, RACGAP1, CSDE1, MARCHF8, MMD, RRBP1, C1QA, MORC2, TCIM,
NADK, ACO1, SMCHD1, ADAMDEC1, TMX4, RNASE6, MS4A4A, COL9A2, FGFR2, CACNA2D2, L1CAM, SLC24A3, TIA1, RNF38, RHOBTB3, PSRC1, FKBP1B, MECOM, FLNA, DMXL2, PLA2G4A, IMPA2, WARS1, LPCAT1, NINL,
ABCC4, REG1B, PLXNB2, CSRP3, KIF1B, TFAP2A, NPC1, ECHDC2, TAF15, DVL1, C2CD5, GSTM3, MRTFB, BTN3A3, SLC35E2B, TSPYL4, PIEZO1, LSM5, GSE1, CBX3, FANCL, ARG2, HIC2, DYNLL1, ADGRG6,
TGFB1, FABP1, SMG7, PCK1, FBXO21, SEMA4C, STXBP6, CERK, ASH2L, PMM2, ACSM3, ADD1, SLC16A1, SOCS1, EDNRA, ANKRD17, ATP2A3, KAT2B, IFITM1, SMARCA4, ALDH1A2, GIMAP4, OIP5, CEP68

Decreased expression (250):
ZDHHC6, GABRP, PUF60, CXCL8, KRT7, KRT14, CRYAB, TIMM22, FABP7, CSTA, KRT5, HSPA1A, TACSTD2, DSP, PITX3, KRT23, AQP3, GADD45A, KRT17, IPO13, CCN2, MYBPC1, HTRA1, SCGB2A1, PERP,
LTF, SLPI, APOD, DKK1, KLF6, SERPINB5, VIM, CLDN8, OXTR, KRT15, PIP, MMP7, TRIM29, EEF1D, PROM1, PLAAT3, OPHN1, SCD5, SCGB2A2, S100A2, ANXA1, EMP1, EFHD1, KHDRBS3, FNDC3B,
TUBB2A, S100A11, SGK1, DOK5, PTPRE, UPK1B, ANXA2P2, CASP2, CCL20, CX3CR1, NPIPB3, EYA2, AKR1B1, FGF1, HMOX1, BBOX1, BTG1, SAT1, SCGB1D2, PLIN3, SPRR3, BAMBI, EIF2S3, ABLIM1, BHLHE41,
IKBKE, CXADR, LGALS3, TRIP6, DRC9, NDRG2, TCF7, S100A7, GOLT1B, PADI2, CRABP2, POPDC3, ID4, FCGBP, ISG20, PMAIP1, RBM39, RND3, MME, LYN, EIF5A, ZNF721, ADAMTS5, CDKN1A, NEBL,
S100A9, UGT2B28, TNC, TM4SF1, GSTP1, RRAGD, FOSL1, LITAF, SNAI2, PHLDA2, MYOF, EGR1, CXCL5, SWAP70, PMP2, CLTB, TRAF3IP2, TXN, CCNA2, KLK10, SERPINB2, PLPP2, IER5, ASPH, EIF3H,
LPXN, CHI3L2, PDCD4, TCTN2, TGFA, IL1B, AREG, LAT2, GTF2H3, PDE4B, EIF6, PTHLH, S100A8, ELF3, MAFF, HOXC6, CRABP1, AZGP1, ZNF706, PTN, RASSF1, RSRC2, MAOB, LAMC2, SCPEP1,
OSTF1, MIA, MRPL18, CYTL1, HS3ST1, AZIN1, YBX3, ROPN1B, CEACAM1, SERPINA5, BPIFA1, SSR3, CSRP2, ZNF160, MBL2, MRPS22, TTYH1, SELENOT, AKR1C3, NMB, FHL2, LCP1, FOXG1, CYC1, KLF2,
SLC12A2, KRT13, FXYD5, DDX21, SRPX2, DAXX, CTBP2, RNF125, FGF9, TNFRSF10B, SMAGP, EDN3, ARL4C, TNFAIP3, C21orf91, KRT6A, PGAM1, SOX10, BMAL1, GCLM, ABCG2, FERMT1, NFKBIA, RUBCNL, MAB21L1,
INHBA, OLIG2, ASCL1, KRT19, IFI6, H2BC5, MXI1, TIMP4, ACTA2, RPL14, LHPP, SYNE3, CTSD, PPP1R14B, CEMIP, SORBS2, GLA, ATP5F1C, PLEKHS1, HOXC10, HAUS2, MVP, F3, COX7A1, BAALC,
CDK7, POLG2, ELF5, HOMER1, LY6D, PFKP, PRDX3, CTNNB1, TCN1, GAPDH, CD9, UCHL1, FABP4, NINJ1, INHBB, CHST7, TBC1D4, NCAN, TSPO, MBD2, LRP4, RHCG, RAB8B, SCRG1, THBS2

Link: https://ncbi.nlm.nih.gov/gene/10371
